Organism: Homo sapiens
Source: Enrichr library LINCS L1000 Chem Pert
Set type: genes differentially expressed after treatment with a drug or compound
Resource: https://clue.io/

Up-regulated or higher (23):
- AGK (acylglycerol kinase)
- APOC4 (apolipoprotein C4)
- ASGR2 (asialoglycoprotein receptor 2)
- ATP6V0E1 (ATPase H+ transporting V0 subunit e1)
- BRCA2 (BRCA2 DNA repair associated)
- CAPN10 (calpain 10)
- CDC5L (cell division cycle 5 like)
- CGREF1 (cell growth regulator with EF-hand domain 1)
- CUL4B (cullin 4B)
- DCHS2 (dachsous cadherin-related 2)
- DENR (density regulated re-initiation and release factor)
- EPS8 (EGFR pathway substrate 8, signaling adaptor)
- HSPA13 (heat shock protein family A (Hsp70) member 13)
- ITGB3 (integrin subunit beta 3)
- NPBWR2 (neuropeptides B and W receptor 2)
- NR2F6 (nuclear receptor subfamily 2 group F member 6)
- P2RY14 (purinergic receptor P2Y14)
- PMP22 (peripheral myelin protein 22)
- PMPCA (peptidase, mitochondrial processing subunit alpha)
- PNLIPRP2 (pancreatic lipase related protein 2 (gene/pseudogene))
- RAB27A (RAB27A, member RAS oncogene family)
- RARB (retinoic acid receptor beta)
- ST3GAL6 (ST3 beta-galactoside alpha-2,3-sialyltransferase 6)

Down-regulated or lower (15):
- HOMER2 (homer scaffold protein 2)
- DPP6 (dipeptidyl peptidase like 6)
- DNAJB4 (DnaJ heat shock protein family (Hsp40) member B4)
- DYNLL1 (dynein light chain LC8-type 1)
- IGFBP1 (insulin like growth factor binding protein 1)
- URI1 (URI1 prefoldin like chaperone)
- DTNA (dystrobrevin alpha)
- F11R (F11 receptor)
- NPM1 (nucleophosmin 1)
- CHI3L1 (chitinase 3 like 1)
- IGFBP2 (insulin like growth factor binding protein 2)
- ALDH3A2 (aldehyde dehydrogenase 3 family member A2)
- PDIA6 (protein disulfide isomerase family A member 6)
- SLC1A4 (solute carrier family 1 member 4)
- HAVCR1 (hepatitis A virus cellular receptor 1)

Set: CPC006 HCC515 6H-calpeptin-10.0
